Perturbed factor: STAT5B (DataSet_03_424)
Species: Homo sapiens
Database: KnockTF
Method: differential expression after knockdown or knockout of a transcription factor or cofactor; direction is not given

Most changed genes, in the source's order (500):
SPARC, NLRP1, CHODL, KCNK2, CGA, TMEM47, SAGE1, PCDHAC1, PLD5, FLI1, ZNF808, MEIG1, LST1, LRFN2, PRR18, SLC5A2, SDR16C5, CATSPERB, MIP, RPS15AP10, GPR61, ADAMTS12, CHRNE, PRICKLE4, FEV,
DNAH12, ARID3C, SACK1E, FAM66A, CHP2, RRN3P2, PRSS50, CTNND2, PPP1R2P1, GNG3, ABCA8, FOXJ1, KIRREL2, FBXL16, PCDHB13, HCRTR1, KRTCAP3, PCDHB8, SPIB, SFN, SH2D6, NEU4, KCNAB1, ATP13A4, FABP6,
DGKB, IGFBPL1, OR13A1, MYH11, SLC6A2, SPEM1, PDE6G, GRIN3B, SYNGR4, SEZ6L, APOL6, ZNF528, SLC16A4, ZNF563, MKRN9P, LGR6, STRA6, TMC4, SLC45A1, PCSK2, MGAM, ANXA2P1, ZNF763, BTBD19, NLRP3,
PTTG2, JAKMIP2, IL12B, VSTM2A, ESRP1, KCNS2, OLFML1, CYB5R2, LDHAL6A, VWF, TAS2R20, MORN3, GALNT9, DLEU7, TPSAB1, NPW, TEKT5, CMTM2, PRDM7, SNORD91B, GLTPD2, GALR2, ZNF433, TRPM2, CXorf58,
KLF8, LUZP4, CDH4, FCER1G, STAP1, PPEF2, KCNQ3, BLNK, SORCS1, VWA2, SPRN, FZD10, AMN, ACAP1, DPRXP4, HSPA12B, CTAGE1, ZNF883, CCDC116, PRKCB, RAB40AL, XYLT1, INHBA, CXCL2, PCDHGB6,
LIMS3, TBC1D28, TUBB8, SMAP1, FABP3, KANK4, GBP2, REG4, SPRR2F, NUP210L, NTRK1, CAPN9, LRP2BP, HSP90AA4P, IRGM, SPATA31J1, MUC12, LY6H, GPRIN2, SFTPA2, SH2D4B, NRG3, SNORA12, TBC1D10C, SYCP3,
POSTN, CIDEB, CTXN2, CLDN6, ITGAD, P2RX1, CLDN7, CACNG5, TMPRSS9, ICAM1, LGI4, UPK1A, ZNF541, ELSPBP1, CD33, ZNF418, CTCFL, GRIK1-AS1, RGN, PAGE2B, POF1B, RAB33A, SYS1-DBNDD2, PCK1, PCDHA12,
HLA-DPB1, SLC2A3, CFH, RINL, ZNF253, KCTD8, HTR3A, ST8SIA2, WFIKKN2, SULT2B1, NFAM1, SH2D3C, SLC2A14, HAPLN4, FLJ42393, CDH10, C8G, PCDH15, RIC3, ASPG, GRPR, ANXA1, WFDC3, MAGEH1, CELF6,
NEUROD1, FAM90A14, KRTAP21-2, RPS10P7, PCDHB14, SOX30, DCT, ZNF229, SLC5A5, IMPG2, HMX2, IZUMO1, PCDHGB4, TTLL13, IFIT2, CPAMD8, CHST13, GFRA3, COL12A1, RGPD2, CALCB, MAL2, TUBA8, CTAGE10P, ZNF702P,
GABARAPL3, ZNF90, PLEKHN1, MMEL1, FNDC7, AMPD1, PEAR1, TNN, RSAD2, SPATA31H1, C2orf66, CPO, KLHL30, KCNH8, SLC22A13, NRADDP, ROPN1B, C3orf22, ESYT3, ARL14, CLDN11, PROM1, YIPF7, SLC10A6, TNIP3,
SFRP2, DDX4, ZNF474, PCDH12, KCNIP1, OR2B6, TNF, LTB, SPDEF, DDO, RFPL4B, GPRC6A, CD36, ZNF804B, PON1, RNF148, MESTIT1, KEL, EPHA1, DEFB134, PTPRD, TYRP1, MSMP, GNA14, NXNL2,
IDI2, SLC18A3, C10orf53, PPP1R3C, CYP2C8, C10orf62, CPXM2, OR51E2, SNORA23, FOLH1, NAALADL1, KCNK7, FGF23, TAS2R13, SP7, SDR9C7, MYBPC1, GZMB, KCNH5, FLRT2, COX8C, ASB2, TCL1B, RYR3, SLC12A1,
CILP, NTRK3, CCDC154, RRAD, SLC5A10, GRAP, GRAPL, NEUROD2, ANKFN1, PRCD, TMC8, AZU1, NANOS3, PODNL1, ZNF626, ZNF43, VSTM2B, FUT1, IGLON5, ZNF578, ADRA1D, COL20A1, FAM3B, SLC5A1, MEI1,
KLHDC7B, CLCN4, SPACA5, IGSF1, GPR101, PTCHD1, TNFRSF9, CFI, CXCL1, SULT1C2, FN3K, SHD, SIK1, OSTN, GALNT8, INHA, TULP2, PCDHGA4, PCDHA11, ADAMTS4, WNT6, ATP2B2, KCNA1, TMED6, SPDYE1,
TSNAX-DISC1, TAS2R43, DNAJC5G, SETBP1, IFITM3, ALDH1L1, SPON2, C15orf62, ENTPD2, DHRS4L1, KCNJ10, ELF3, MSTN, EDN1, ADAMTSL1, IFNE, KCNT1, PGR, DBX2, COXFA4L2, INHBC, INHBE, DNAH2, FAM131B, SNAP25,
LRRC32, IFI35, SCARF1, P2RX5, UGT2A1, ETS1, KRTAP19-1, SH3GL1P1, MYO1A, SLC38A5, APOBEC3G, UGT2B4, LRRTM4, NPAS3, ZNF331, SP100, ABHD14A-ACY1, NPFFR2, ATF3, RGPD4, TNFRSF8, MIXL1, OR2T33, PFN4, CGREF1,
XDH, ZAP70, ABCA12, TIGIT, HCLS1, HGFAC, DOK7, RHOH, PCDHGB8P, TMEM151B, THEMIS, LAMB4, DLGAP2, NAT2, XKR9, GRHL2, SUGT1P1, DNAI1, C9orf153, SLC35D2, LRIT1, CYP26C1, CNGA4, CHRDL2, MMP10,
MMP12, AMHR2, SOX15, SLC6A4, CAPN12, GDAP1L1, CYP24A1, SLC16A8, CIMAP1B, MAGEB1, DMRTC1B, BHLHA15, HOXC5, AURKC, S100A4, AKR7A3, RHEBL1, NACAD, PDGFRB, GGTA1, FGF8, NKX6-2, GLIPR1, FBXO15, PCP2,
HSPB8, HES2, NPY, LRRC36, RGS4, WFDC2, RAD21L1, CYP4F22, RNF138P1, PCDHGB3, HTR1F, LIPH, LUM, ANPEP, DPEP1, SLC16A3, FGF22, FXYD3, FXYD1, SIRPB1, GPR88, CTAGE11P, WIF1, NELL1, TRIM67,
OR11H1, PAPPA2, POTEF, TREX2, STON1-GTF2A1L, NGF, BATF2, SLC7A7, PLIN4, ATP2B3, PCDHGA12, FOS, LAPTM5, TMEM169, DOCK10, CFB, FOXH1, LDB3, RGS6, PTX4, DNAH17, VSIG1, NEFM, FITM1, AVPR1B
